3hr benziodarone
Rattus norvegicus, Enrichr library TG GATES 2020

Set type: genes differentially expressed in rat or human cells and tissues after a compound
Resource: https://toxico.nibiohn.go.jp/english/

Genes (122):
Pex11a, Adamts1, Mdfic, Grk5, RT1-CE5, Kcnj15, Cyp2u1, Siah2, Gramd4, Ppcs, Gde1, Gadd45b, Tfcp2, Cd320, Dusp6, LOC102546784, Ppp2r2d, Tuba4a, Simc1, C2cd2l, Slc18b1, Ifrd1, LOC100910237, Slc25a42, Casp12,
Axin2, Sesn2, Rab30, Cers6, Acot2, L3mbtl3, Enc1, Ocln, Cptp, Nacc2, Tsc22d1, Hsdl2, Irf2bp2, Card19, Rgs16, Ccnd1, Nags, Acot1, Per2, Mid1ip1, Mfsd2a, Tgif1, Polr1e, Lrp11, Herpud1,
Extl1, Bcl3, Acot4, Cblb, Lepr, Cpt2, Dcaf6, Cyp4a1, Txnip, Colq, S1pr1, Crat, Ehhadh, Fam111a, Thbd, Nbn, Egr1, Snx10, Nabp1, Bbs2, Bbs4, RGD1559600, Nutf2, Acot3, Gpd2,
Nol8, Gar1, Hacl1, Slc22a5, Gck, Pdk4, Klf11, Serf1, Thrsp, Btg2, Fam184a, Riox1, Irx1, Klf15, Brcc3-ps7, Cyfip2, Nceh1, Stk24, Prtg, Id2, Angptl4, Ppp2r5e, Dact2, Trim14, Slc38a2,
Gadd45a, Eci1, Prpf38b, Rtn4, Zfp697, Tor3a, Zfhx4, Inhbe, Ankrd44, Kctd5, Cpt1a, Hacd1, Plin2, LOC102554026, Rpp38, Zmat1, Mpzl2, Cyp4a3, Rapgef4, Ech1, Igfbp1, Atp8a1
